Set: IL3RA
Species: Homo sapiens
Database: Harmonizome dataset LINCS L1000 CMAP CRISPR Knockout Consensus Signatures
Description: interleukin 3 receptor, alpha (low affinity). The protein encoded by this gene is an interleukin 3 specific subunit of a heterodimeric cytokine receptor. The receptor is comprised of a ligand specific alpha subunit and a signal transducing beta subunit shared by the receptors for interleukin 3 (IL3), colony stimulating factor 2 (CSF2/GM-CSF), and interleukin 5 (IL5). The binding of this protein to IL3 depends on the beta subunit. The beta subunit is activated by the ligand binding, and is required for the biological activities of IL3. This gene and the gene encoding the colony stimulating factor 2 receptor alpha chain (CSF2RA) form a cytokine receptor gene cluster in a X-Y pseudoautosomal region on chromosomes X or Y. Alternatively spliced transcript variants encoding distinct isoforms have been found. [provided by RefSeq, Jun 2012] (NCBI Entrez Gene Database, 3563)
Link: https://ncbi.nlm.nih.gov/gene/3563
Set type: gene perturbation
Association: gene-gene associations by differential expression of gene A following perturbation of gene B
Measurement: gene expression by L1000 assay

Increased expression (250):
SMC1A, LTF, RAD23B, TARP, CXCL12, IGFBP2, S100A12, MCOLN1, CA2, S100A8, VCAM1, COG7, ARG1, PRPF4, IMPA2, ID4, ELANE, DLST, HBB, TCN1, LYZ, FKBP10, GATM, S100P, FGFR3,
ZDHHC6, SORL1, NES, AQP3, PXMP2, DNAJA3, CLC, MYLK, CAMP, HBD, DEFA4, CST7, BCL2A1, TNC, BGN, COPS7A, ANXA6, ACP5, MPO, MMP9, AKAP8, CTSG, CEACAM8, IDH2, P3H2,
BAX, CDCA4, TPBG, C7, FABP7, BIRC5, FCN1, RRAGD, DNASE1L3, KAZN, S100A9, CPVL, PRPF19, HMGCS2, GSTP1, GAS1, SERPINE2, CXCL14, SELL, MSMO1, PLEK, PLBD1, SKAP2, FUS, ALDH2,
CSF2RB, CDC20, CDH11, MEIS2, NR2F1, HPGD, U2AF1, NHERF1, DLK1, ENG, NR2F2, KIF15, AMMECR1, DLGAP5, TLE4, FXYD6, ALCAM, ACAT2, CEACAM6, PTPRZ1, GATAD2A, LMNB1, LYPD3, PGAM1, BPI,
TAF15, SLC39A8, PLN, DCHS1, TRMT2B, AHSP, PRC1, RAD23A, AOC1, MCM2, IL2RG, CCNB2, CD200, FAR2, MAP7, EFNB2, MTHFD1, CHI3L1, TMPO, LIG1, FRZB, NPR3, KRT1, IGLL1, GANAB,
SIVA1, GALNT6, C5AR1, PRTN3, GLOD4, CLASRP, SRRM2, PRR5L, PRR7, KHSRP, MGLL, CDK14, RBMX, ERLIN2, TNS1, MYBL2, MCM5, DNAJC7, SPRY2, SELENBP1, SLC17A3, POF1B, CALML5, TPM4, CSTA,
ANXA3, XYLT1, SNCA, P4HA1, GYPC, TNKS2, MFAP2, SERHL2, PRG2, LCN2, MDFIC, IMPDH2, TOR3A, ARID4A, TRIB2, NELFB, UBE4B, CEBPA, ATP10D, INSIG1, IFNAR1, JMJD6, NDRG2, KRT2, FZD1,
RAPSN, ABCB6, SRD5A1, RRM1, CD207, RNASE1, BMP6, HAUS4, SAXO6, CYP27A1, TCF7, MMP8, PUF60, CCDC47, TBC1D4, MS4A3, NPM3, KCNK5, ESR1, OGDH, ACTN1, SLC4A1, PDIA3, UBAC1, RETREG3,
ITGA8, EEIG1, TMX1, HNRNPH3, PDAP1, PRUNE2, SLC7A5, MOXD1, BCL11B, LTB, SLC16A1, BFAR, GBA3, CD300A, EIF4B, IFRD2, CLIP2, SSBP3, CDS1, ALDH1A2, TMEM45A, FABP5, SRPRA, HS2ST1, HADHA,
PACSIN2, TCEA1, ABLIM1, KLK8, CYP2B6, CNN1, POLE3, ZMYM3, PAFAH1B3, SLC25A11, ANPEP, GPC4, DAAM1, LMNB2, SERPINB5, ZNF274, OLFM4, ELP5, B3GNT2, FBXW2, ERI2, GPI, CTDSPL, HTRA1, HYAL1

Decreased expression (249):
IFI6, SNAP25, PEG10, ISG15, IGF2BP3, RPS4Y1, KDM5D, EIF1AY, ARHGAP29, COL15A1, FN1, TFPI2, AKR1C3, SPINK1, IFIT1, MAGEA3, WDR7, AKR1C2, KRT19, ARG2, TM4SF1, IFI44L, STC1, GNG11, CAMK2N1,
TNFRSF10B, KRT7, GBP2, IL6, GNAS, RRAGA, CXCL2, USP9Y, EMP1, IFI44, KRT18, H2BC12, MAOA, PRAME, AKR1C1, SH3TC1, CXCL10, FTH1, METTL5, H1-2, TRIM22, DSP, MX1, EFNA1, IFIT3,
CX3CR1, SYNGR3, INHBB, DDIT3, CD9, CFB, DDX3Y, CTNNB1, S100A10, PRSS23, OAS2, INA, MT1X, PLA2G2A, TIMM22, DNAJC6, CXCL11, SCN3A, PLK2, NUTF2, RIN2, NEFM, RNF128, EVI2A, CHGB,
MICAL2, PLAAT4, PLAAT3, LUM, C3, CXCL8, SQSTM1, NOTCH2NLA, DEGS1, SLC30A1, FIS1, NUPR1, CLCN4, MAGEA12, SGCE, AAMDC, EPB41L3, PDE10A, LY6E, IFI27, RTN1, ADAMTS1, ARL6IP5, NVL, AHR,
FNBP1L, VTCN1, PHLDA2, SSX1, ADCY1, MIR22HG, CCL20, TNNT1, NAMPT, CFD, F5, HSPA6, PMAIP1, ASNS, HSPA1A, SERPINA3, OGT, CCN2, CDKN1A, CD163, STMN2, SERPINA5, CRYBG3, OAS1, RSAD2,
GPRC5A, PRNP, FGB, TXLNA, IL17RB, ASS1, OPHN1, FADS3, TTTY15, PLPPR1, SV2C, PDGFA, CLEC2B, SSR4, IFIT2, TNFSF10, GABRA5, LAMB1, SPP1, SYT1, MAGEA1, PAEP, APOB, CLDN7, CYP1B1,
ARHGEF3, APOD, FHL2, H2AC6, CCL8, ABHD4, CCNG2, ATP1A2, MYT1L, ITGAV, TBL1XR1, CNN3, CCL2, FNDC3B, ACSL4, PARP12, CD99, YBX3, DCLK1, ATP6V0E2, ARMCX3, SV2B, APOH, CASP2, CAPN2,
LEPROT, SPOCK1, CD55, MAGEA4, LGI1, PLCB4, RND3, HHEX, PDCD10, CTSK, KIN, GAD1, AXL, COPG1, RBM34, IRF7, PSMC2, SCGB2A2, CDC42SE1, MOG, TGFBR3, OAS3, GNA11, ANKRD28, TWF1,
SGCG, SHTN1, RSF1, HMGN3, ATF3, CPB1, PFDN4, RPS27L, IGFBP6, GUSBP3, CNIH4, SEMA3C, GABRE, APOLD1, IL1B, CRY1, ZFPM2, RIGI, MLLT3, PPP3CA, ZBTB16, PIK3C2A, FAM110B, HMOX1, SNX11,
CHIC2, TSC22D1, SCD5, LIF, MYC, RRAS, NSG2, L1CAM, PLAAT1, TRIO, CP, PLD3, TYMP, YPEL5, SNCG, KCNJ16, YES1, ASPH, GPR17, PTK2, SLC35F2, BEX4, TTR, CST1
